# NFE2L2 KO MOUSE GSE18344 CREEDSID GENE 964 DOWN

Organism: Mus musculus (genes given as human orthologs)
Source: ChEA3 benchmark signatures
Content: genes that go down after a single transcription factor is knocked out, knocked down or overexpressed (GEO study)

Genes (282):
ABCB6 ABCC1 ABCC3 ABTB1 ACADS ACOX2 ACOX3 ADA ADAM15 ADAMTSL5 ADCYAP1R1 ADGRG1 ADH7 ADIPOQ ADORA1 AGAP3 AGRP ALAS2 ALDH3A1 ANGPTL1 ANKRD63 AOX1 APBA3 APLNR APOC1
ARF5 ARHGAP10 ARHGDIA ARL8A ARPC4 ARRB2 ARTN ATF6B ATIC ATP2A3 B3GNT3 B3GNT7 BAG2 BAIAP2L1 BBOF1 BCAM BCAT2 BLVRB BNIPL BPGM BPIFB1 C5AR1 CAMK1 CAP1 CAPN1
CASQ2 CBR3 CCAR2 CD37 CD79A CEBPB CENPB CEP131 CHST12 CIDEC CLDN4 CLEC4D COLGALT1 COQ8B COX4I2 COXFA4 COXFA4L2 CREG1 CRELD1 CSF2RB CSF3R CTSE CTXN1 CXCL5 DDX19A
DNPH1 DYNLT4 EHMT2 ENTPD3 ENTPD5 EPN1 ERCC6 ESD EVI5L FABP7 FADS2 FAM110A FBXO21 FETUB FGFBP1 FGL1 FKBP8 FRK FXR2 G6PC3 GALNT2 GCLC GCLM GDF15 GGT1
GHDC GIPC1 GP2 GPR137 GPRC5A GPSM3 GPX2 GSR GSS GSTA1 GSTA2 GSTA3 GSTA4 GSTM1 GSTM2 GSTP1 HAS3 HAUS8 HEPACAM2 HMOX1 HPGDS HPN HSPB7 IFRD2 IGFBP2
IGHG1 IGHM IGK IKBKG IL34 IL36G JCHAIN JOSD2 KCTD17 KEAP1 KIT KRT79 KRT85 LAD1 LFNG LMO1 LPCAT4 LRFN4 LRP5 LY9 LYPD2 LYPD6B MAFB MAK MAN1B1
MAPRE3 MARCO MAZ MCOLN3 ME1 MEST MGST2 MORN5 MYBPHL MZB1 NABP2 NCLN NCSTN NEIL1 NET1 NFE2L2 NFIC NKX2-1 NNAT NPPA NQO1 NUDT11 NUMBL OLFML2A OPLAH
OSGIN1 PARP16 PARVG PDK2 PFN1 PGD PIR PLA2G15 PLA2G4B PLEKHJ1 PLIN3 PON1 PPARG PPBP PPFIA4 PPP1R37 PPP6R1 PRDX6 PRG2 PRKAR2B PRR3 PSCA PTGR1 PTK7 PTPRR
PYGM RAB15 RAB1B RAC3 RARG RASAL3 RASSF6 RCC2 REEP6 RGL3 RING1 RNF128 RPL7L1 RPRML SAMD5 SAXO4 SCAF1 SCN1B SDF2L1 SEPTIN9 SFN SGTA SHC1 SLC11A1 SLC16A11
SLC1A4 SLC25A12 SLC35C1 SLC36A1 SLC37A2 SLC38A7 SLC39A4 SLC40A1 SLC48A1 SLC4A1 SLC6A2 SLC7A11 SLC7A8 SLC8B1 SNX32 SOD3 SORBS3 SP3 SPC24 SPI1 SPTA1 SPTSSB SRXN1 STAC2 STK25
STRA8 SULT1D1P SUSD2 SYTL1 TALDO1 TFEC THNSL2 TIMP4 TLE5 TMEM14C TMEM38A TMEM45B TMEM59L TOMM40 TREM2 TRIM29 TRIOBP TST TTC22 TXNDC5 TXNRD1 UBE2O UBTF UGT1A10 UNC13D
VARS1 VASP VEGFB VEPH1 WNK4 ZBTB12 ZDHHC1
